Organism: Homo sapiens
Source: BioGRID ORCS
Library: Brunello (human) (CRISPRn, knockout, Cas9)
Format: Pool, positive selection
Genes scored: 20023
Analysis: MaGeCK
Hit criterion: Score.2 (p-Value) < 0.1 AND Score.4 (sgRNA number) > 3.0
Study: Vervoort SJ (2021), PMID 34004147

Hits (222):
INTS6, UBA5, IMPDH2, SLC7A1, NME6, FBXO11, MTHFD1, AZIN1, TIMM17A, METTL5, MTO1, NDUFA2, BLM, SLC19A1, ALAD, FLT1, GTPBP10, CTPS1, PDXK, TNFRSF10A, MECR, GART, TKT, ID2, CXCR4,
METAP2, PTDSS1, H2AX, STRAP, FTH1, CLK3, PABPC1, PAPOLA, ALDH18A1, MLST8, NKRF, COX14, BPTF, COQ7, LARP1, TPTE2, SLC3A2, SCD, NOA1, MICU1, SMARCA4, NDUFB7, IPO5, CDX2, CDKN1B,
XPR1, GDI2, LAP3, ACAT2, EPC2, FOXRED1, LRRC41, WDR44, ZBTB7A, GHRH, ATP12A, MDH2, REXO2, GTPBP6, CFAP221, KATNAL1, GTPBP3, ARPC4, CHCHD1, TSC22D2, SH3BP4, GPALPP1, TIMM13, AMPH, RHOT2,
EEF1AKMT1, LUC7L2, RPS6KB1, SHMT2, STAR, DEGS2, CAD, BTBD16, INO80E, GFM2, GCM1, PCOTH, ARRB2, OTUD5, RHEB, RB1, KDM8, GABPB1, SCAMP5, CCNL2, RCE1, PRR20E, SACK1F, CA5B, CT62,
CARNMT1, MISP, UCK2, ENOX2, LTB4R, RNF6, PDCD5, KIDINS220, CBLN3, SH3BGRL2, GTPBP8, NEK5, SPATA31H1, MTRF1, FAIM, SNAP23, GTF2E2, SMYD1, GPR12, CCDC22, MCAT, EPN2, ZFAT, PLPBP, FRY,
CSDE1, TEDC1, RRBP1, ZNF486, LRP12, FGFR4, ROMO1, OR5AU1, PPIG, ODC1, MRPL58, GLDN, OR6C76, BORCS5, MTFR1L, RBM14-RBM4, MRPL14, ICMT, RPE, IRF8, ZSCAN29, PRKDC, FRMD1, LETM2, MAPK14,
DBNDD1, SLC46A3, TLE4, CHML, GOT1L1, UTP18, UGT1A3, PENK, CDY2A, JKAMP, HIBCH, TRIT1, LMNTD1, PALM2AKAP2, WDR47, ZNF703, METTL15, NSUN2, LRRC39, BORCS8, OR4X2, TUBD1, SCNN1G, RAB3IP, HIGD2A,
ZDHHC19, ZNF468, DPYSL3, PHGDH, TRIM67, LCMT1, ACOX2, FBXO39, ERICH6B, IP6K2, COMMD3-BMI1, ZC3H6, SLC22A25, KDM6B, GLRB, PLAT, NADK2, FXYD6-FXYD2, PAN3, THRA, SPATS2, PI15, COL7A1, EXOSC1, ABCF2,
HOXA10, MRPL27, SLC25A44, FOXL1, N4BP2L1, FGFR1OP2, PCK2, CYFIP2, TFAP4, MICU2, OR5M1, EGR3, ANKRD13A, COQ9, PHETA1, SMPD4, WDR24, KIF5C, CFD, HELLS, FHIP2B, MARCHF2

Screen: Increased resistance to drug in MV4-11, AZD5576 (CDK9i) 150 nM
KO of the hit gene results in increased proliferation in the presence of the CDK9 inhibitor AZ5576
Cells: MV4-11 (Acute Myeloid Leukemia Cell Line)
Setup: Drug Exposure, 21 Days, AZD5576 (CDK9i) 150 nM
Phenotype: response to chemicals
